Gene list: Methotrexate_SW 900
Species: Homo sapiens
Database: Harmonizome dataset Tahoe Therapeutics Tahoe 100M Perturbation Atlas
Description: Methotrexate perturbation in SW 900 cell line (Tahoe Therapeutics)
Set type: drug perturbation
Association: gene-drug perturbation associations by differential expression of gene following drug perturbation
Measurement: gene expression by RNA-seq

Increased expression (100):
- NAMPT (nicotinamide phosphoribosyltransferase)
- HIF1A (hypoxia inducible factor 1 subunit alpha)
- SMAD3 (SMAD family member 3)
- TXNIP (thioredoxin interacting protein)
- SMOX (spermine oxidase)
- FNDC3B (fibronectin type III domain containing 3B)
- MYH9 (myosin heavy chain 9)
- TMEM156 (transmembrane protein 156)
- AHR (aryl hydrocarbon receptor)
- MAP4K4 (mitogen-activated protein kinase kinase kinase kinase 4)
- PCBP2 (poly(rC) binding protein 2)
- B4GALT5 (beta-1,4-galactosyltransferase 5)
- RUNX2 (RUNX family transcription factor 2)
- ABCA1 (ATP binding cassette subfamily A member 1)
- NPM1 (nucleophosmin 1)
- GPCPD1 (glycerophosphocholine phosphodiesterase 1)
- EXT1 (exostosin glycosyltransferase 1)
- ETNK1 (ethanolamine kinase 1)
- CTNND1 (catenin delta 1)
- SOS1 (SOS Ras/Rac guanine nucleotide exchange factor 1)
- ITGA2 (integrin subunit alpha 2)
- NRP1 (neuropilin 1)
- CENPF (centromere protein F)
- EPS8 (EGFR pathway substrate 8, signaling adaptor)
- RNF145 (ring finger protein 145)
- TBC1D8 (TBC1 domain family member 8)
- NRIP1 (nuclear receptor interacting protein 1)
- WAC (WW domain containing adaptor with coiled-coil)
- ETV6 (ETS variant transcription factor 6)
- ARHGEF12 (Rho guanine nucleotide exchange factor 12)
- OSMR (oncostatin M receptor)
- CD44 (CD44 molecule (IN blood group))
- MAP3K9 (mitogen-activated protein kinase kinase kinase 9)
- HUWE1 (HECT, UBA and WWE domain containing E3 ubiquitin protein ligase 1)
- ADD3 (adducin 3)
- MNAT1 (MNAT1 component of CDK activating kinase)
- TM9SF3 (transmembrane 9 superfamily member 3)
- HS2ST1 (heparan sulfate 2-O-sulfotransferase 1)
- PELO (pelota mRNA surveillance and ribosome rescue factor)
- APP (amyloid beta precursor protein)
- FBXL5 (F-box and leucine rich repeat protein 5)
- ITGB1 (integrin subunit beta 1)
- ENAH (ENAH actin regulator)
- CAB39 (calcium binding protein 39)
- RAD21 (RAD21 cohesin complex component)
- UBR5 (ubiquitin protein ligase E3 component n-recognin 5)
- KMT2C (lysine methyltransferase 2C)
- SMYD3 (SET and MYND domain containing 3)
- CDC73 (cell division cycle 73)
- PTBP3 (polypyrimidine tract binding protein 3)
- CTNNB1 (catenin beta 1)
- TGFB2 (transforming growth factor beta 2)
- GPR107 (G protein-coupled receptor 107)
- VMP1 (vacuole membrane protein 1)
- SPTBN1 (spectrin beta, non-erythrocytic 1)
- PTPN12 (protein tyrosine phosphatase non-receptor type 12)
- TENT2 (terminal nucleotidyltransferase 2)
- MCTP2 (multiple C2 and transmembrane domain containing 2)
- NEK7 (NIMA related kinase 7)
- SMURF2 (SMAD specific E3 ubiquitin protein ligase 2)
- DHFR (dihydrofolate reductase)
- PSME4 (proteasome activator subunit 4)
- UBR4 (ubiquitin protein ligase E3 component n-recognin 4)
- KSR1 (kinase suppressor of ras 1)
- MKI67 (marker of proliferation Ki-67)
- CTNNA1 (catenin alpha 1)
- WDR26 (WD repeat domain 26)
- DOCK5 (dedicator of cytokinesis 5)
- HIPK2 (homeodomain interacting protein kinase 2)
- CORO1C (coronin 1C)
- ASPM (assembly factor for spindle microtubules)
- RAB8B (RAB8B, member RAS oncogene family)
- FAM20C (FAM20C golgi associated secretory pathway kinase)
- PICALM (phosphatidylinositol binding clathrin assembly protein)
- SEPTIN9 (septin 9)
- GIGYF2 (GRB10 interacting GYF protein 2)
- TOP2A (DNA topoisomerase II alpha)
- ERBIN (erbb2 interacting protein)
- PTPN14 (protein tyrosine phosphatase non-receptor type 14)
- CDC50A (cell division cycle 50 P4-ATPase accessory subunit A)
- RPS18 (ribosomal protein S18)
- TPR (translocated promoter region, nuclear basket protein)
- RBM39 (RNA binding motif protein 39)
- LRRFIP2 (LRR binding FLII interacting protein 2)
- OGA (O-GlcNAcase)
- DHX15 (DEAH-box helicase 15)
- RAB3GAP2 (RAB3 GTPase activating non-catalytic protein subunit 2)
- RERE (arginine-glutamic acid dipeptide repeats)
- HNRNPA2B1 (heterogeneous nuclear ribonucleoprotein A2/B1)
- RAB31 (RAB31, member RAS oncogene family)
- PTK2 (protein tyrosine kinase 2)
- SPRED1 (sprouty related EVH1 domain containing 1)
- CLTC (clathrin heavy chain)
- SRPK2 (SRSF protein kinase 2)
- SNRNP200 (small nuclear ribonucleoprotein U5 subunit 200)
- SEC23A (SEC23 homolog A, COPII component)
- FRYL (FRY like transcription coactivator)
- FAT1 (FAT atypical cadherin 1)
- MIS18BP1 (MIS18 binding protein 1)
- WWTR1 (WW domain containing transcription regulator 1)

Decreased expression (100):
NRG1, GAPDH, HSP90B1, HSPA5, PTMA, FN1, FTL, TMSB10, HSP90AA1, HLA-B, IFI27, TPT1, SQSTM1, NDRG1, LIMCH1, P4HB, MRPS6, ACTG1, RPL35A, S100A6, IER3, SOX4, HMGA2, RPS6, TMSB4X,
VIM, S100A10, KCNMA1, CYP1B1, RPLP1, ASPH, SLC5A3, STC2, CXCL8, RPS8, ERRFI1, IGFBP3, GBE1, RPS19, RPL37A, LOC102724023, APBB2, RPS24, INTS6, SERPINE2, MT2A, CD55, ATP1B1, IFI6, SLC25A37,
RPL34, RPL9, RPL26, ZSWIM6, S100A9, TM4SF1, HILPDA, RPL28, DCBLD2, RABGEF1, RPS21, RACK1, SLC38A2, GRB10, RPL23, CTSD, RPL37, PLIN2, PDIA3, SOX5, EIF1, HM13, RPS11, ZFP36L1, SYT1,
RPS27A, DUSP6, LRRC23, RPS25, SLC2A3, SFRP1, EGR1, IGFBP5, FOS, H1-0, TENM4, RPS29, RPS16, AEBP2, RAB7A, LMNA, RPL8, IFI16, RAI14, FOSB, TFPI2, TANC2, DNAH5, CADM1, CUX1
